# 28d CPA

Organism: Rattus norvegicus
Source: Enrichr library TG GATES 2020
Set type: genes differentially expressed in rat or human cells and tissues after a compound
Resource: https://toxico.nibiohn.go.jp/english/

Genes (319):
Ablim3, Abtb3, Acbd6, Acer2, Ackr3, Acsm2, Adgre1, Adgrv1, Adipor2, Adora2b, Ahctf1, Ahsp, Akr1b15, Akr1c3, Alas1, Alas2, Aldh1a1, ALDR5, Alox15, Anapc2, Angptl4, Ankrd37, Ap1s2, Arl6, Art2b,
Atp5if1, Atxn1l, Axin2, BCL2A1A, Bcl2l11, Bcl3, Bcl6, Bmp4, Bpgm, C18h18orf54, Ca3, Cav2, Ccl5, Ccnb1, Ccnb2, Ccnd1, Cd209f, Cd46, Cd52, Cd53, Cd74, Cd93, Cdc20, Cdc50b, Cdkl5,
Cebpz, Cela1, Cep70, Cfd, Chd1l, Chmp4c, Cimap1b, Clcn3, Clec1b, Cmtm6, Cmya5, Col25a1, Cpa3, Cpne8, Crem, Cry1, Csf1r, Csrp1, Ctsl, Cux2, Cxcl1, Cxcl9, Cyp26b1, Cyp2a1, Cyp2d4,
Cyp2u1, Cyp3a9, Cytip, Dcn, Deptor, Dmac2l, Dnajc24, Duoxa1, Edc3, Ednra, Egr1, Lbp, Elapor1, Eml4, Epsti1, Evi2b, Extl1, Fam13a, Fcgr2b, Fgl1, Fmo5, Fzd1, G0s2, Gas6, Gcsam,
Gga2, Glyatl2, GM14744, Gpr68, Gpx7, Gramd4, Gsta3, Gucy1b2, Gulo, Gzma, H6pd, Hbb-b1, Hdac2, Hemgn, Herc3, Hes6, Hmox1, Homer1, Hook3, Hyls1, Id2, Idnk, Ifnar2, Igfbp1, Igfbp2,
Igfbp3, IGHM, Igll2, Il13ra2, Il1b, Il1rap, Il1rn, Il2rg, Il6r, Il6st, Il7, Inhbe, Ipo11, Irs2, Jchain, Junb, Kiaa0040, Kif20a, Klrd1, Kng2, Krcc1, Krt19, Krt4, Krt79, Cdk1,
Lepr, Lgals3, Lgr4, Lmo7, LOC100910424, LOC100911506, LOC100912602, LOC102550606, LOC290071, LOC501038, LOC684841, Lox, Lpin1, Lrp11, Lrp3, Lurap1l, Lyst, Mab21l3, Map2k6, Mbnl3, Med13, Mgll, Mmd2, Mpg, Mt2,
Mup4l1, MUP8, Myo5c, Naaa, Nampt, Nceh1, Ndnf, Nedd9, Nim1k, Noct, Nol8, Nrep, Numb, Nupr1, Nusap1, Olr59, Onecut1, Opn3, Osbpl3, P2ry2, Paqr7, Pcolce, Pcsk6, Pcyt1b, Pdgfrb,
Pdia5, Per2, Pex11a, Pex19, Phf19, Phlda3, Phtf1, Pkib, Pla1a, Pla2g12a, Plce1, Plcxd2, Plgrkt, Plin2, Pltp, Polg2, Ppia, Ppp1r3b, Ppp2r1b, Prcp, Prf1, Proser2, Prr5, Prtg, Prxl2b,
Psmb9, Psmc6, R3hdm2, Rarb, Rassf3, Rb1, Rbp7, Rcan1, Rec114, Retreg1, Rgs16, Rgs4, Rgs5, Rhd, Ripk2, Ripk4, Ripply1, Rmdn2, Rnf144a, Rnf152, RT1-Ba, RT1-Da, RT1-Db1, Rtn4ip1, Rtp3,
Rtp4, S100a8, S1pr2, Sall1, Saxo6, Sdr42e1, Serf1, Serpina7, Serpine2, Sesn1, Sez6, Sgk3, Sik2, Simc1, Skil, Slc13a4, Slc16a6, Slc22a8, Slc25a25, Slc27a5, Slc38a2, Slc39a14, Slc46a1, Slc4a4, Slc6a6,
Slco1a6, Sltm, Smad7, Snx10, Snx11, Socs2, Socs3, Sox4, Sparcl1, Spata24, Spc24, Spink1, St8sia1, Stac3, Stat3, Steap3, Stx2, Sult2a6, Synpo, Tbc1d9, Tcf7, Tent5c, Tet3, Cd7, Tle1,
Tmbim7, Tmtc1, Tnfaip8, Tnfsf13, Trim24, Tsc22d1, Tstd3, Tusc3, Ugt2b1, Unc5cl, Wipi1, Wwc1, Xcl1, Xiap, Zdhhc23, Zfp68, Zfp758, ZNF436, Znrf1
